# PHLDB2

Organism: Homo sapiens
Source: Harmonizome dataset CM4AI KOLF21J CRISPRi Gene Perturbation Atlas
Set type: gene perturbation
Association: gene-gene perturbation associations by differential expression of gene A following perturbation of gene B
Measurement: gene expression by RNA-seq

pleckstrin homology-like domain, family B, member 2.  (NCBI Entrez Gene Database, 90102)

Increased expression (248):
ALPK2, CLDN18, ROGDI, TDRD12, RBM20, MROH6, TRABD, SH2D4B, PTPN7, NME5, CORT, PPM1M, ACKR3, C1QTNF3, AHSG, CPNE5, AJM1, SLC26A7, COL7A1, CTRL, CLEC2A, SAXO5, CLUL1, TMEM81, ANPEP,
XKR8, TNNI1, GABRA4, ASPA, TNFSF13, NANOS3, CX3CL1, RASA4B, NXPH4, AKR1C2, PCDHGB3, PCDHB9, PKP1, OR52A5, PECAM1, CORO6, SPHK1, KLLN, MYL3, CDRT15, NWD1, SLC10A6, HACD4, RAMP3, BLOC1S3,
DIO1, NUDT17, F2, LYNX1, ANKRD34A, FAM221B, SUSD1, AVPR2, ARSI, PPWD1, C2orf80, TMEM217, CLEC5A, FGF6, BTN1A1, AGA-DT, RAG2, UNC93A, ACER1, PKD2L1, TBC1D3L, ADRB1, MYL10, IMPG1, GATA1,
OSTN, ZNF726, PTH1R, STYXL2, SAXO4, H3-7, AKR1C8, GARIN1A, CFAP141, PCARE, TASL, VEGFD, SMIM41, TTLL13, OOSP1, IL1R2, DAO, CFAP99, WDR38, PRB4, ACTL8, FAM3D, XPNPEP2, FAM187B, FGF23,
TREM1, HPR, GOLGA6L4, TMEM11, MS4A13, STK24, CCDC121, MYOT, C1QTNF2, C1QL2, KLRF1, TBX6, OVOL3, IL6, SCN2B, APOD, LAIR1, PLET1, TREH, CDH10, CBX3, MAB21L3, XRRA1, APBB1, FIBIN,
C2CD4A, CALHM1, GOLGA6C, PRM1, PCDHGB6, SPTBN4, SPZ1, GNA15, RBMXL2, GRIN1, NLRC3, THTPA, BTNL3, ADORA3, PCDHGA3, APBB1IP, CRHR1, PDPR, IDI2, PSG2, TRIM7, LRRC25, LMX1B, PLA2G5, NPY2R,
TTC22, GOLGA8J, PENK, ACOT11, GLRB, EVPLL, LMOD2, CNGB3, GTF2A1L, KLK5, FSHR, OCM, MXRA5, ARL13A, ZGLP1, EDN1, HMGA2, CLCNKB, SLC51B, GALNT15, NCAPG, LRRC74A, PPEF1, TGM4, PITX3,
PAGE2B, POU3F2, C10orf90, PTH2, GIT2, ICAM5, PSTPIP1, NLRP6, TMEM215, KCNK13, ANXA1, MSANTD1, SLX1A, CLNK, NUTM2A, CARD9, AURKC, KIF4B, VMAC, MC5R, ACVR2A, SLITRK1, PSKH2, TWIST1, BOLL,
UBE2J1, FGF20, TIMM17B, SCARF1, NUBP2, FAM151A, N4BP1, NGB, HDHD5, TAC4, FAM222A, SETD7, TMF1, TMEM165, LYSMD2, TMEM175, GARNL3, EXOSC6, TERF2, ZNF33A, PSMD7, FAM193A, DDT, GMEB1, SNX8,
SMCR8, LEFTY2, WHRN, BACH1, CYB5A, ZNF414, LDAF1, CCDC125, TMEM91, TXNDC15, SETD6, COL13A1, HINT1, MAGEF1, RAB3GAP1, MDFI, KIAA0586, EBP, SLC2A4RG, B3GALT1, NEFM, XRCC6, UBR7

Decreased expression (146):
OLFM3, IAPP, ACP5, ZSWIM1, USB1, PARP6, RCBTB2, ZNF230, CRYL1, DUSP1, MOK, LRRC51, EPB41L1, DPH1, SLC22A5, VAMP1, DNAH1, RNF141, JKAMP, PTGER4, BAAT, IL6R, ACOT12, ZNF485, NPR2,
ZNF804A, PLXNA4, FXYD3, MADCAM1, REM2, OVCH2, OVCH1, OR2H2, MED12, MEF2C, FAM240C, PELI3, ZNF600, PRRC2C, ZNF524, CEMIP2, B3GLCT, H4C1, RFXANK, LTBP3, DDX47, SYCP3, SHC2, GSTM2, MRPL53,
MBLAC1, INHBE, CFAP74, ZNF582, RAMACL, ADM5, MAGEL2, SPATA12, ACSBG2, AGPS, CLC, KPNA7, PAG1, DAPL1, TM7SF2, TTBK1, ACE, BATF2, ZNF546, MGAT5, EBF4, SSC5D, HKDC1, LRRC19, NCKAP5L,
KIF9, IL1A, CYP2C18, EBLN2, PIM1, SLC27A5, DPYSL2, C21orf58, WDR82, CRIPTO, APC2, PTGR3, NRG2, NEFH, RGS19, ZFP69B, SLIRP, TNFRSF10B, LTN1, OLA1, CISD2, RAB26, MED18, RPA3, TMEM69,
CNOT4, SFT2D1, PHF1, RBL2, SLC24A2, SNX18, SDCBP, PET100, CERS4, MDFIC, PDLIM4, TCF24, CHRNA4, PHETA2, APOBEC3B, MYO18B, GABRQ, RUMY4, B4GALT4, KYNU, INPP4B, PPP1R9B, LRRC8E, DNAAF3, TSC1,
METTL15, ABHD10, FADS2, RUMY1, BCL3, KRTDAP, ZNF429, ZNF710, TSEN54, TAPBP, GRK5, SEC11A, MRPL15, CHM, WDR77, KLHL14, UBAP1, ADCK2, FZD3, NPDC1, DMAP1
